Organism: Rattus norvegicus
Source: Enrichr library DrugMatrix
Set type: genes differentially expressed in rat or human cells and tissues after a compound
Resource: https://ntp.niehs.nih.gov/drugmatrix/

Up-regulated or higher (307):
Spp2 Calm2 Osgin1 Akr7a3 Slc39a8 Acaa2 Gsta2 Prelid1 Rap1gap Atp5mc2 Tsen34 Plbd2 Lhpp Top1 Gstp1 Timm13 LOC100910973 Odc1 Ubl3 Bri3 Bckdk Anpep Zfp36l2 Cxcl12 Atp6ap2
Nus1 Dsp Med25 Plcg1 Bzw1 Itm2c Mrps7 Nedd4 Tfam Gclm Copa Nnt Glod5 Vegfa Gabarap Abhd14b Hspb6 LOC103690178 Hao2 Col4a1 Lypla2 Eif4g2 Tomm22 Pabir1 Rnf128
Hp1bp3 Tgoln2 Ift38 Mdh2 Sh3bgrl3 Tor1aip1 Ywhah Bex3 Sec31a Mrpl10 Fbh1 Dlat Sypl1 Ppp1cb Tceal9 Hnrnpa1 Rere Sh2b1 Cyb5a Auh Pccb Pgam1 Ints14 Rab29 Arl8b
Hnrnpk Lgals8 Cdk11bl1 Immt Ndel1 Snw1 Cnpy3 Cd53 Btbd1 Tspan3 Ptcd3 Pmpca Snx5 Papss1 Cops4 Eif4e Kifap3 Epcam Ola1 Rps19 Psmd2 Tln1 Adss2 Fbxo7 Cstb
Ufsp2 Umod Krt7 Cd63 Slc17a5 Sdhd Folr1 Mif Calb1 Banf1 Slc38a2 Acy1 Hmgn3 Cs Lrp2 Pgap6 Bpnt1 Plin3 Rrp7a Pyroxd2 Stmp1 Slco2b1 Echs1 Cycs Cisd1
Ankrd46 Gp2 Rhoa Cdipt Marchf6 Timm17a Slc22a12 Rmnd5a Ube2f Egln1 Zwint Tpm2 Mdh1 Ndufb11 Rbp1 Babam1 Rnasek Dapk1 G3bp2 Tnc Prkar2a Fcf1 Inhbe Tmed10 Nr0b2
Minpp1 Popdc2 Dusp3 Sostdc1 Tubb5 Atp6v1c2 Maf Serp1 Emc10 Tmem50a Rps8 Mrpl52 Slc30a9 Txn1 Polr1h Rtl8a Smagp Stard7 Igfbp3 Atrnl1 Msl1 Anp32e Gss Fmnl3 Mat2b
Arl6ip5 Larp4b Ostf1 Fundc1 Tubb4b Sumo3 Gdi2 Kgd4 Usp14 Kcna2 Wbp2 Psmc2 Diaph1 Pacc1 Nat8f3 Trappc13 Chmp5 Glul Fat1 Sdhb Gc Glmp Uap1l1 Tmem50b Lsm14a
Gucy1b2 Slc3a1 Pcolce Lamp1 Snx3 Sdcbp Dnpep Ndufa3 Mta2 Slc38a3 Fhl1 Nlgn2 HIAT1 Kctd6 Agxt2 LOC690109 Uhrf2 Zfp330 Sf3b2 Cdkn2c Cul3 Tpp1 C17h6orf62-ps1 Elp2 Bgn
Atp5mc3 Smim7 Ivns1abp Palm2akap2 Rhoc Ankrd13c Fam111a Ergic1 Rfk Pon2 LOC302085 Tmed9 C1qbp Myh9 Wdr13 Ankmy2 Vdac3 Sparcl1 Tmlhe Cpt1a Ppfia4 Tmem256 Pfdn1 Ppp2ca Psmg1
Spp1 Arf4 Arl6 Cmpk1 LOC100125365 Thap3 Bzw2 Pnp Plpbp Plpp6 Vdac2 Maf1 Rnpep Osbpl9 Rpl10 Cnot10 Clp1 Ccl5 Lsm5 Ctsf Hdac6 Uba2 Pcca Cxxc5 Esd
C13h1orf115 Ahcy Cxcl16 Stmn1 Nae1 Abhd14a Rnf5 Laptm4b Sorbs1 Psmd11 Prss8 Ip6k1 Pacsin2 RGD1564906 Gstt3 Pttg1ip Pck1 Klk1b3 Hnrnpm Tcp1 Ctbp1 Ezr Thada Ranbp1 Use1
Rab11fip5 Tns1 Myadm Dcn Phb2 Kiaa1191 Cox18

Down-regulated or lower (293):
Aadat Acaa1b Acadm Acadvl Acat1 Ackr3 Acsl4 Acss2 Acta2 Add3 Adhfe1 Akr1a1 Akr1b1 Alb Amacr Amfr Anxa1 Apcs Apoc1 Apoe Apoo Aqp7 Araf Arf5 Armc10
Aspa Atp1b1 Atp1b3 Atp2b1 Atp5f1a Atp5f1c Atp5f1d Atp5mc1 Atp5pb Atp6v0e2 Atp6v1c1 Bag6 Bmal1 Bsg Btf3 C20h6orf136 C5h1orf210 Calm3 Camk2n1 Ccn2 Ccng1 Ccs Cdc42 Ceacam9 Cela1
Ces1c Chd1l Chst10 Ciao2a Cideb Clcnka Clpx Cltrn Cmbl Copb2 Cops9 Copz1 Cotl1 Cox7a2l Cox7b Cpd Cpeb4 Crem Cryab Crym Cryz Csad Csde1 Cth Ctsh
Cybc1 Dao Dars1 Dcxr Decr1 Degs1 Depp1 Dnajc3 Dpp7 Dpys Eci3 Eef1b2 Egf Ehhadh Eif2s1 Eif2s2 Enpep Eri1 Erp29 Espn Etf1 Ethe1 Etnk1 Fahd1 Fahd2a
Fam20c Fam91a1 Fbp1 Fbxo9 Fech Fh Fkbp5 Fmo1 Fmo3 Fth1 Fuca1 Fuom Furin Fxyd2 G6pc1 Gadd45a Galnt2 Gatm Gda Ggh Glb1 Gnb1 Gng13 Gpx3 Grhpr
Grpel1 Gstm1 Gsta3 Herpud1 Hexa Higd2a Hk1 Hmga2 Hp Hspa5 Hspe1 Iah1 Ibsp Id2 Igfbp5 Ipmk Irf2bpl Katnbl1 Khk Klf9 Lactb2 Lage3 Lamp2 Lamtor4 Ldhal1 Ldhb
Ldhd Ltbp4 Lyz2 Macrod1 Mal2 Manf Mgll Mgst1 Mpc1 Mrpl42 Mrps23 Mrps25 Mrps35 Mrps5 Msmo1 Msrb1 Mtarc2 Ncbp1 Ndrg1 Ndufa5 Ndufb5 Ndufb7 Ndufb8 Ndufv2 Nedd8
Ninj1 Nit1 Nlrp6 Nop53 Nop58 Nptxr Nr1h3 Nrep Nsa2 Nupr1 Oplah Parp16 Pbld1 Pcbp1 Pdzk1ip1 Pebp1 Pecr Perp Pfdn5 Pklr Plau Plpp2 Pnrc1 Polr2i Ppcs
Ppp1ca Ppp1cc Ppp2cb Prdx1 Prdx2 Prodh2 Psat1 Psma4 Psma6 Psmb3 Psmd6 Psph Pth2r PTHR1 Ptprj Pts Rab17 Ran Rapgef5 Ren Rida Rin2 Rpl12 Rpl32 Rpl6
Rps10 Rps11 Rps17 Rps20 Rps6 RT1-Da S100a4 Samm50 Sar1b Scp2 Selenof Selenop Sert1 Sfrp2 Slc16a1 Slc19a1 Slc22a1 Slc29a3 Slc31a2 Slc3a2 Slc45a3 Slc6a18 Slpi Smad5 Snrpb
Sparc Stard10 Stat3 Suclg1 Sult1c2a Dst Tacr1 Taldo1 Tardbp Tbca Tff3 Thnsl2 Tln2 Tmbim6 Tmem150a Tmem205 Tmem222 Tmem223 Tmem252 Tnfrsf12a Tpcn1 Tpt1 Trim35 Trir Tsc22d1
Tsc22d3 Tsku Tst Txnip Ube2b Ugp2 UGT1A6 Uqcrc2 Uso1 Vkorc1 Vps29 Vps51 Washc3 Wfdc2 Ybx1 Zfp354a Zfx

Gene set: Aldosterone-0.065 mg/kg in Saline-Rat-Kidney-5d
